Organism: Homo sapiens
Source: Harmonizome dataset Carcinogenome Chemical Perturbation Carcinogenicity Signatures
Set type: small molecule perturbation
Association: gene-small molecule perturbation associations by differential expression of gene following small molecule perturbation
Measurement: gene expression by L1000 assay

Increased expression (26):
- RPP38 (ribonuclease P/MRP subunit p38)
- UBQLN2 (ubiquilin 2)
- KLHL21 (kelch like family member 21)
- PEX11A (peroxisomal biogenesis factor 11 alpha)
- SNAP25 (synaptosome associated protein 25)
- CXCL2 (C-X-C motif chemokine ligand 2)
- NOTCH1 (notch receptor 1)
- MELK (maternal embryonic leucine zipper kinase)
- CGRRF1 (cell growth regulator with ring finger domain 1)
- RAB11FIP1 (RAB11 family interacting protein 1)
- LAGE3 (L antigen family member 3)
- LCN2 (lipocalin 2)
- GATA3 (GATA binding protein 3)
- PRR15L (proline rich 15 like)
- MAPKAPK5 (MAPK activated protein kinase 5)
- MMP1 (matrix metallopeptidase 1)
- ECD (ecdysoneless cell cycle regulator)
- DDX42 (DEAD-box helicase 42)
- CXCL3 (C-X-C motif chemokine ligand 3)
- TBP (TATA-box binding protein)
- RAI1 (retinoic acid induced 1)
- CYCS (cytochrome c, somatic)
- MRPL17 (mitochondrial ribosomal protein L17)
- TRIB3 (tribbles pseudokinase 3)
- STK10 (serine/threonine kinase 10)
- EGR3 (early growth response 3)

Decreased expression (24):
GNAS, LDHD, PCNA, CCNB1, HSD17B11, PLK1, C2CD5, HMGCS1, NUP93, ST6GALNAC2, PPP2R5E, SNX11, CCNB2, TRPM4, SYTL2, NXPH3, STAP1, ZNF821, SUPV3L1, PARP8, ACR, KRT36, LSM5, COLQ

Gene set: CRCGN013_HEPG2_24H:I07
3-nitropropanoic acid 21.83 um perturbation at 24 h in HEPG2 (Carcinogenome)
